Organism: Homo sapiens
Source: Harmonizome dataset GEO Signatures of Differentially Expressed Genes for Gene Perturbations
Set type: gene perturbation
Association: gene-gene associations by differential expression of gene A following perturbation of gene B
Measurement: gene expression by microarray

Increased expression (271):
HSPB8, STAT5B, RFTN1, P3H2, CXCL12, TGFBI, MMP2, KDELR3, PMP22, SDC3, IL2RB, NINJ2, SLC5A3, NID2, GAS7, ICAM3, SPP1, ACOX2, ADAMTS2, PLEK2, IGFBP5, CFI, WIPI1, BLVRA, IRF9,
PRG4, LRP10, S100A13, UGT8, F2RL1, STC1, FAM114A1, VLDLR, ZNF419, PTN, FBN1, ZNF571, DSP, SLC9A5, ARSJ, TBX19, LINC00342, TNFSF18, KIF5C, CDH13, MAPK1, CLIP3, S100A3, SAT1, TFPI2,
PRDM2, MARCHF3, PDGFRL, GPRC5A, FRMD4A, COL1A2, MIER2, CYP2D6, NUPR1, PTX3, CRY1, STK32B, TNFSF4, PLSCR4, GSDME, LXN, DDIT4, PAPOLG, SMAD3, CIB2, CNTNAP1, LTBP2, DPYD, SCRG1, NNMT,
DHRS3, COL7A1, ZC3H12A, SPON2, LTBP3, SPRY1, PLAT, ORAI3, LEFTY2, ENC1, NEFL, LAMA5, TRPV6, EHD3, PDZD2, PDE3A, PCDHGA10, SIGLEC15, FAR2, UPP1, LOC647070, COL18A1, PCDHGA3, TM4SF1, SPOCK1,
MGP, ANKMY1, AQP1, RANBP2, HGF, BNC2, CORO2B, IER3, HPSE, LRRC17, LMO2, CHGA, CHRNA9, PAMR1, ZNF614, ITGA4, PRL, TDO2, MANBA, S100A2, OAS1, TXK, DRD2, MVP, CERK,
LTBP1, FAP, STON1, CACFD1, IGFBP7, TMEM41B, FOXO4, FGL2, PTPRE, RHOC, SLC3A1, PKNOX2, PHLDA1, CSGALNACT1, EDNRA, TSC22D1, PRSS23, MCF2L, PLK2, GORASP1, PLXNA2, TRIL, NID1, TRIP4, TMEM45A,
FBXO21, SYT11, TUBA8, TPP2, SORL1, S100A4, NES, RGS20, FBXO42, GPX3, ARHGAP44, VCAN, MGLL, SPARCL1, COL1A1, CRABP2, SERPING1, ATP10D, CDK6, TJP2, MICAL1, OPTN, COL5A3, COL5A1, CTSO,
AQP6, S100A10, IL7R, APC2, SRPX, POLD4, RELB, TP53I3, ADGRL2, TRIM62, SLC22A4, ARSA, SOBP, ARHGAP29, CYP1B1, TACC2, AHNAK2, COL6A2, NR4A2, ITGA2, CHST2, GEM, HTRA1, GK3, RAI14,
GAP43, A2M, NBL1, SLC4A8, RGS4, ADGRG1, PTP4A3, SRP14, OSMR, ACTG2, CD9, MLN, COL15A1, BET1L, SLC12A8, PCK1, LOX, PDLIM3, ZNF12, PLAU, SERPINE1, SULF1, P4HA2, MYLK, CRYAB,
VCAM1, LRRC32, BRD2, WWP2, DKK1, CA12, COL6A3, LOXL2, RASL11B, FOXJ3, LIF, NFKBIL1, SEC14L2, MMP10, ANOS1, LYPD1, OLFML2B, CRYBG1, ENDOD1, WDR1, COL11A1, CRIP2, COL4A1, LYPLA2P1, PID1,
ABCG2, PDE6B, CLU, UFC1, FILIP1L, GFPT2, UGGT1, LPL, COLEC12, DACT1, USE1, ITGA1, TNFSF15, CRISPLD2, SPHK1, EEF1A1, AREG, AK5, KCNMB3, BBOX1, CCL2

Decreased expression (203):
UCKL1, GADD45G, SLC2A9, HOOK1, CHRNA2, B3GNT3, GFRA2, POPDC2, CCDC7, ASS1, PSMB9, BARX1, KRT75, STARD5, INPP5K, NPY, ADGRG2, ZMIZ2, CNTNAP2, HSPA6, RHOD, ARB2A, DKK2, MYF6, PPARG,
IGF1, SP1, SUV39H2, SKP2, GRP, FAU, SLC26A10P, TRANK1, SHC1P1, FAM120A, ODAD2, PRKCB, CCND3, ZNF623, ARHGAP19, FAAH, NPY5R, SRGAP3, MAX, DLX5, HSD17B2, ACP5, PPP6R2, CD14, TMCC2,
PRKAB2, TTC38, CNR2, SEC31B, ETFB, MPPED1, CITED2, ICAM5, SOS2, ISCU, SMARCD2, DAPK1, GRIP2, MST1, ZBTB16, BRF1, CD300C, SDF2L1, TSPAN1, OTUB2, TPRA1, NUBP1, DPP8, DOCK5, TMEM121,
CLEC4A, KLHL21, TNNT1, TRIM21, NR2F6, PLA2G6, MOK, CDH7, PKP1, GNA14, HERC6, PODNL1, FLI1, ARC, IL1RAPL1, DNAJA4, TSPAN8, CLDN4, SOD3, FTCD, LHB, CADM4, DLG2, BCL11B, CNTLN,
PRSS50, CDH3, ST3GAL5, CXCR4, UFM1, PIP4K2B, SLC12A6, NMNAT2, MBD2, MYOZ1, KRT2, NELL1, C1QTNF3, WNT1, NCDN, ADRA2A, SNX29, GYG2, ACTN3, WDR91, GALR3, EMC1, EPN1, NR0B1, LOC283683,
FNDC4, MAP3K14, LIME1, VIPR1, GAS6, ABHD6, BBS7, AKT2, RNF19B, NDST3, AMACR, H6PD, RAB30, ABCC6, CLN5, CD34, CPB2, ASIC1, SLC4A3, NEDD4L, PTPN18, SLC7A9, LOC79160, PRODH2, FES,
EBLN2, TIAL1, PRPH, HLA-DMA, B4GALT6, H3C6, POU1F1, FLRT2, RPAP2, PPP1R1A, SRPRA, RHOH, NDST4, PTGER1, GCLC, SPEF1, SFN, KBTBD2, ACOT13, LSS, MINAR1, ARIH1, LMO3, ARHGDIA, CYTH2,
MTUS2, PLEKHF1, COPZ2, AIRE, PPP2R1A, CNTFR, PADI2, MARCHF1, PCDH8, ART1, CLDN1, DPF3, SHOX2, UTS2, CADM3, NDRG4, F7, GUCY1B2, FMO4, ZNRF4, CRYBB1, DAB1, HSD17B14, NKX2-2, PRKAR2A,
CHODL, REC8, CCN2

Gene list: EWSR1_KD_GDS4962_469_human_Ewing sarcoma and prostate cancer
Study: GDS4962
Link: http://www.ncbi.nlm.nih.gov/geo/query/acc.cgi?acc=GDS4962
